# CPC016 ASC 24H-hinokitiol-10.0

Organism: Homo sapiens
Source: Enrichr library LINCS L1000 Chem Pert
Set type: genes differentially expressed after treatment with a drug or compound
Resource: https://clue.io/

Up-regulated or higher (41):
AKAP13, LOC339290, BATF, GADD45B, CTNNAL1, EI24, DSG2, COCH, ANGPT2, GNAT1, IFT81, ICAM3, PIGF, CCND2, CDKN2D, CLCN7, TAF1A, KLK13, TBC1D1, COX7C, ATP11B, CD40, TG, HAX1, ACAT2,
CLCNKB, ERAP1, HBB, TP53BP1, STIMATE, RAD50, GPER1, NOX4, CDC42EP1, TFCP2, AKT1, IPO9, POU3F2, PRKCI, PNP, BHLHE40

Down-regulated or lower (29):
ABCD3, ADAMTS7, AP3S2, APOF, ATF7IP, CCL5, CDC14A, CHMP6, CRB1, DKC1, DKK3, DOC2A, FEV, FKBP1A, GPD2, GYPA, HEG1, HGFAC, IKBKE, NALF2, NOP14-AS1, NTRK2, PCM1, PTGDR, SMYD3,
SOCS2, TIMM9, VGLL4, VIPAS39
